# Htt Knock-in mouse GSE26001 sample 2937

Organism: Mus musculus
Source: Enrichr library Gene Perturbations from GEO
Set type: genes differentially expressed after knockdown, knockout, mutation or overexpression of the named gene
Resource: http://www.ncbi.nlm.nih.gov/geo/

Up-regulated or higher (421):
C77648, E330018D03RIK, Itm2a, Kcnk1, Gbp2, Prrx2, Ceacam20, Magec2, Prex2, S100a6, Spta1, D8Ertd51e, Pdzd4, Serpine2, Zfp809, Ca2, Ino80c, Crabp2, Arhgap8, Pepf, 7030407O06Rik, 2610528J11Rik, Trim47, Tek, Plk3,
Duxbl1, Ina, Fkbp10, Malat1, Cth, Gpx8, Sfmbt2, Acsl5, Plk2, Sos2, Setd7, Stard8, Sestd1, Prss23, Gm3373, Usp39, Myl9, Mrc1, Shb, Tpm1, Plcxd1, Peg10, Tgoln1, Bnipl, Wt1,
Zswim6, Nlrp9b, Syt11, Nnat, Esrp1, Cldn7, Zfp946, 5830469G19Rik, Smoc1, Ninl, Lgals1, C130057M05Rik, B230214O09Rik, Ndufb11b, Anxa3, D230044B12Rik, Neurod1, Arhgef5, D5Wsu152e, Gpr4, C77673, Enpp3, Tnfrsf12a, D3Ertd740e, Serping1,
Frmd4b, Arl4a, D10Ertd638e, Knl1, D15Wsu126e, Smad6, Rhbdf1, Lrpap1, Ddx3y, Lrp2, Srgn, Usp17la, Ifitm3, Gsn, Zmym6, St8sia1, Cdc50b, Gadd45g, AI661453, CLCA4, Pnma5, Dhps, Plin2, Dgka, Sdc4,
Nrep, Bmi1, Cbr3, Suclg1, Col4a2, Scarb2, Sall2, Tgoln2, Emb, Ddx6, Phldb2, Prss8, Zp3, 2210017G18RIK, Cald1, Trmt11, Notch3, 9930031P18Rik, Rab25, Mme, Sema3e, Arap2, Elovl1, Jun, Bcl2l11,
Cyct, Cdkn1c, Mt4, A430102J17Rik, 8030447M02Rik, Qser1, Golph3, D430013B06RIK, Kcmf1, D9Wsu74e, Tmem47, Lgals9, Atrx, Fgf15, Castor1, Slc35d1, AI415730, Tmem54, Tes, Abca1, Flnb, Lpp, Ca4, Pls3, A930004J17Rik,
C430003N24Rik, Gm2897, Fndc3c1, Tmem40, Rif1, Tmem150a, H19, Bmerb1, Pitx2, 4930447C04Rik, Pkdcc, Dazl, Skil, Fggy, 9230114K14Rik, 9530029O12Rik, Lpar4, Krt18, Alg13, A430108E01RIK, AI480624, Chka, Abcb1a, 9930017N22Rik, Krt8,
Nefm, Calcoco2, A130064L14RIK, Efnb2, Tes3-ps, F3, Uty, Mael, 2610027H17Rik, Bmal2, Gm4274, Cdyl, Serpinb9b, C77370, Tagln, A730059M13Rik, Spink1, Slc39a4, AA408650, Slc27a2, Ccn2, Cldn4, BC046401, Myef2, Gm19313,
Id2, Amotl1, Snhg14, D14Ertd725e, Cdc42ep3, Commd3, Eppk1, Rnf128, D5Ertd798e, Lefty1, Prrg4, Ahnak2, AU015836, Cd24a, Card10, Gm20274, Cnn2, Pfkfb1, LOC100504348, Rnd3, Resf1, Trp53inp1, Sub1, P3h4, Zfp654,
Ptrh1, Thbs3, D2Ertd173e, Slc12a4, Tmem132a, Gm19710, Zfp935, Calml4, Gmps, Tars1, Xrcc4, Strn3, LOC552882, Gramd1a, Arl4c, Prom1, AU021025, Mtmr12, Anxa1, Sptbn4, Folr1, Tmcc3, Dcxr, Dnmt3b, Dsp,
Coch, 6430537I21Rik, Sox11, Lmo4, Cdkn1a, D230040J21Rik, Gcfc2, Klhl13, Aass, Fzd2, Lad1, Ap1m2, Acta1, Eif1ad6, Vgll3, AA409587, Lonrf1, D530037H12Rik, Perp, D7Ertd143e, Fbxl3, AI195381, Mctp2, Il17b, B930025B16Rik,
Galnt7, Snhg3, D230019N24Rik, Stx3, G2e3, Gm16136, 9530006C21Rik, Pou3f1, W91776, Pole4, Ano9, Klf7, Bscl2, Patl2, Plpp3, Dusp5, Fos, 3010003L21Rik, Wnk1, Plekhg2, Tead3, Jade3, Ugt8a, Pxdn, 5830427D02RIK,
Pdpn, Rhox6, Krt19, Wnt7b, GM3626, Chd9, B430203I24Rik, Ly6a, Csrp1, D030029J20Rik, Rhpn2, Rab30, Rprm, Col4a1, Mir22hg, Dppa3, 2210409E12Rik, Amotl2, Rxylt1, Irak3, Zfr, Cnn1, D9Ertd306e, Nme3, Slc25a31,
Eif1ad8, Sack1h, Bpnt2, D1Ertd564e, Pramel13, Gm19544, Thbs1, Myb, Mvp, Dpys, Esrp2, 9630010G10Rik, Gm16233, Gm9564, Tcstv2c, Mep1b, 8030494B02RIK, Cldn6, Cds1, Mir17hg, Pim2, Pex2, Lpar6, Fnbp4, Nefl,
Tcf7l1, Fgfbp1, Eda2r, C130015C19, 2810040C05Rik, Diaph2, Lipo1, Pml, Glod5, Lrrn4, Dnmt3l, Trim2, Selenop, L2hgdh, Alyreffm10, Smtnl1, Slc16a6, Herc4, Fgfr2, Icosl, Phlda1, Dusp4, Tspan2, A130010C12Rik, F2r,
Mok, A130012E19Rik, 1110059G02Rik, D2Ertd640e, Pmel, Dpysl3, LOC73899, Bbx, Shroom4, Gt(ROSA)26Sor, Ccn1, Sertad4, Plaur, Otx2, Prag1, Klf6, LOC100504708, Ddit4l, Serinc5, Slc25a24, D13Ertd787e, C130073F10Rik, Podxl, Zscan4a, Adrb2,
Shroom2, Cenpe, AW046287, Chd2, Capn2, Slc40a1, Jmjd1c, Tmem79, Ftx, Nrk, 2900054C01Rik, Adgrl2, Micu3, Rhox9, B230213L16Rik, AW493563, Cdhr1, Sesn3, AU018740, Fbxl18, 9130221J17Rik

Down-regulated or lower (179):
1700097N02Rik, 4930444M15Rik, Abcb6, Acbd6, Acp5, Adgrd1, Aff1, Ampd3, Anpep, Hap1, Armcx6, Arpin, Arrb1, As3mt, Atg9a, Atp1a3, Atp6v0e2, Bahcc1, Bahd1, Bcap29, Bmyc, Ca13, Calb2, Casp8, Ccnd2,
Cd302, Cfap126, Chac1, Chchd10, Chpf, Cisd3, Cmtm3, Cobl, Cotl1, Cpt1a, Crabp1, Creb3l1, Cryl1, Ctrl, Cpn1, Dcp1a, Dennd4b, Dlgap3, Dmrt1, Dnajc12, Dnajc15, Dynll2, Dzip1l, E2f2, E2f8,
Echdc2, Egln1, En2, Enpp5, Fbxo2, Fbxo31, Fdx1, Fhod3, Fkbp6, Frmd4a, Fscn1, Fyn, Fzd5, Gbx2, Gli2, GM10047, Gmpr, Gosr2, Gpsm3, Grb10, Gsta3, H2-L, H4c3, Hal, Hebp1,
Helz2, Herpud1, Hk1, Homez, Hscb, Hspb6, Dap, Ift70b, Igf2bp3, Igsf21, Inhbb, Iqcg, Itpka, Jdp2, Kank4, Kdelr3, Kif26a, Kit, Klf2, Klf4, Lix1l, Ly75, M1ap, Mad2l2, Map10,
Morn2, Morn4, Mras, Msc, Mymx, Myo1f, Nadk2, Ndrg4, Nkx6-3, Notum, Ntn1, Ntpcr, Nupr1, Ormdl3, Papss1, Pck2, Pdxp, Pelp1, Ggt1, Ppm1j, Prr5, Tns1, Pycr1, Rab29, Rara,
Ripk3, Rnf31, Rtl6, Scd1, Scd2, Sdhc, Sdr39u1, Sema4a, Sema5b, Septin1, Sfrp1, Sh3bp1, Sipa1, Slc18b1, Slc4a5, Slc7a1, Smarcd3, Smim19, Smtnl2, Snhg6, Socs3, Sox1, Spire2, Stmn3, Sult4a1,
Sult6b1, Tbx3, Me1, Tcf15, Tekt1, Tex14, Tfeb, Tgfbi, Thy1, Tle5, Tmem181b-ps, Tmem59l, Tmem98, Tor4a, Trf, Tubb2a-ps2, Usp21, Vegfa, Vim, Wfdc2, Wfs1, Xlr3b, Xlr4c, Zbtb8b, Zc3h3,
Zfp423, Zfp449, Zfp61, Zfp775

Study: GSE26001
